Set: SCRT2
Species: Homo sapiens
Database: Harmonizome dataset CM4AI KOLF21J CRISPRi Gene Perturbation Atlas
Set type: gene perturbation
Association: gene-gene perturbation associations by differential expression of gene A following perturbation of gene B
Measurement: gene expression by RNA-seq

Increased expression (219):
TMPRSS11D, SIRPB1, SIRPB2, AMTN, SLC25A45, CES5A, CCL1, CDKN2B, TUBB1, SSTR3, PCDHGB3, PNMA5, RUNDC3A, CHRNG, GPR55, DUXB, CD19, CABP4, NANOS3, NXPH4, FGL1, MGAM2, GYPB, NUGGC, LBX2,
SLC39A12, PTGS2, MYO1A, GALR2, THEMIS, ABCA6, EVPL, HES2, MUC20, PNOC, OR1D2, SLC39A4, ANKRD34A, BIRC3, ABCG5, TNFRSF9, PTGER1, MS4A15, KCNE1, DPPA3, EPHB3, TMEM212, CATSPERH, C20orf202, ADRB1,
TTR, OR51M1, VSIG8, DYNLRB2, ARL14EPL, GATA3, DYNAP, FOXN4, KRT80, GPR33, OR9H1, SMIM43, IQCN, CFAP107, CATSPERZ, PLPP4, HAO2, MT3, BEND2, HNF1A, FMR1NB, TUBA3D, PCDHA7, PCDHA1, ISM2,
CPNE6, CYP26C1, PRB1, MS4A6E, NDRG1, NXPE1, ZSWIM2, CBLN2, IL1RN, IL1R2, UTS2, GJD4, TCF23, PRR18, SLC9A3, NHLRC4, OVOL3, SIX3, ERAP2, WDFY4, POF1B, CALHM1, CPA2, CGB7, TTC9B,
SHISA8, HCK, MUC17, MS4A7, CST5, OXGR1, TCEA3, FBXO39, APOD, GP1BB, VAX2, PCDHGB4, LRCOL1, EBF2, GAB4, BRDT, TEX19, CHI3L2, AKR7A3, RGS4, CSDC2, PRAC1, KLHL10, TSPAN19, AGXT,
SFTA2, CCDC177, CTRB1, LHX5, GPR62, PPP1R14D, TBX1, SLCO2B1, ANKRD55, C7orf33, HS6ST3, CDH17, DLX3, OTOP2, GSDMC, C9orf57, AMER2, HRG, RAB7B, FXYD3, PPEF2, VCAM1, TGM3, KCNJ15, A1CF,
GALNT11, PHOX2A, GRM6, LPAR5, PCYT1A, SERPINC1, C5AR2, RBP3, RNASE6, NLRP3, TMEM128, PLA2G2A, PPP2R1B, PSORS1C2, FAM90A1, ZNF620, MMGT1, ZNF189, ANGPTL1, LOC122539214, ACTN3, CTTNBP2, LPP, EIF4G3, RFK,
PA2G4, RAVER1, SGF29, BORCS6, MASTL, IRX4, CEP78, PLS1, GPATCH2, KBTBD6, TCERG1, CCL2, DAPK3, AIG1, DYNLL2, FAM43B, TRPM2, BRINP2, ABCD3, C17orf114, PAX7, CHMP4A, LCK, NF2, BRI3,
CYP1B1, SRCIN1, CDCA8, AMD1, TMC5, FBXW10, SMC4, FABP7, PRAG1, EHD4, TELO2, WSB1, DNAH5, L3MBTL2, TCEA1, TXNRD3, SLC26A5, PELI2, ASAP2

Decreased expression (96):
SLC6A1 VWC2L ADAM20 PADI3 CLCNKA S100A1 TMEM86B ABHD15 CARD9 ABHD1 IER5L FRK SP6 IL1R1 TMEM229A PCDHA4 IL5RA LMO1 ARHGAP36 PTGER2 ARF1 LIPH CDKN1C CDK3 SPDYE16
P2RX7 GPR137 ITGBL1 LRRK1 CFAP47 GOLGA6L7 IRAG2 ANKRD53 CYS1 HMGB4 TEX46 KLHL17 C11orf42 CLMP PHF1 TSTD2 ZNF350 GPR87 ANKRD61 FCMR RAB36 DOK2 ARG1 TMPRSS9 SDHB
ZNF630 IRF7 WBP2NL CRYGB TSPAN12 B2M ZNF436 LTBP2 SNRPD1 DNAJC7 DTWD1 USP19 ZNF234 COXFA4 ZC3H15 SCT CDCA3 LYPD6B LCN2 BCO2 GPX8 POLG2 ANKDD1B CDK12 HINFP
C12orf75 RHBG SPATA7 OVOL1 VAPB DR1 CYB561D1 C8orf76 KCNB2 ADSS1 DISP2 CLIC2 ADAM32 FAM111B SLC29A1 SCG5 NSUN4 EBF1 PRKD2 XPNPEP1 E2F7
